Gene set: BRD-K34533029_-666_MCF7_24.0_h_10.0_um
Species: Homo sapiens
Database: Harmonizome dataset LINCS L1000 CMAP Signatures of Differentially Expressed Genes for Small Molecules
Set type: small molecule perturbation
Association: gene-small molecule associations by differential expression of gene following small molecule perturbation
Measurement: gene expression by L1000 assay

Increased expression (22):
- HMOX1 (heme oxygenase 1)
- SERPINI1 (serpin family I member 1)
- CD58 (CD58 molecule)
- SPRED2 (sprouty related EVH1 domain containing 2)
- PDIA3 (protein disulfide isomerase family A member 3)
- CD59 (CD59 molecule (CD59 blood group))
- SLC39A14 (solute carrier family 39 member 14)
- TIMP4 (TIMP metallopeptidase inhibitor 4)
- NTRK2 (neurotrophic receptor tyrosine kinase 2)
- SQSTM1 (sequestosome 1)
- WASF3 (WASP family member 3)
- BEX1 (brain expressed X-linked 1)
- LAPTM4B (lysosomal protein transmembrane 4 beta)
- TSKU (tsukushi, small leucine rich proteoglycan)
- MAP7 (microtubule associated protein 7)
- CHGB (chromogranin B)
- DUOX2 (dual oxidase 2)
- SLC27A2 (solute carrier family 27 member 2)
- GRIA2 (glutamate ionotropic receptor AMPA type subunit 2)
- GALNT7 (polypeptide N-acetylgalactosaminyltransferase 7)
- NAMPT (nicotinamide phosphoribosyltransferase)
- RHOBTB3 (Rho related BTB domain containing 3)

Decreased expression (13):
NR2F2, 1060P11.3, TPPP3, RPS4Y1, EIF1AY, KDM5D, MAFB, IDH2, DDX3Y, H1-2, TCTA, CALML4, TXNIP
